Organism: Homo sapiens
Source: Harmonizome dataset DeepCoverMOA Drug Mechanisms of Action
Set type: drug perturbation
Association: gene-small molecule associations by differential expression of gene following small molecule perturbation
Measurement: protein expression by mass spectrometry

High expression (100):
SQSTM1, OSGIN1, NBR1, FGFBP1, NDFIP1, TMEM59, NCOA4, LAPTM4A, DIPK1B, APOB, MAP1LC3B2, TSPAN3, TAX1BP1, PER2, CYP24A1, PAH, INPP5J, SCD, FDFT1, VGF, GDF15, SLC16A6, ITM2C, HMOX1, CYP4F11,
HMGCR, HMGCS1, GINM1, NDFIP2, SQLE, MSMO1, RNF149, ITM2B, FGFR4, TTYH2, LPIN1, PDCD4, SLC7A11, TMEM106B, MPZL2, FTH1, SEMA3B, LDHD, LMBRD1, IFNGR1, SLC29A2, PTPRS, ASPHD2, IDI1, SLC43A2,
MVK, GCLC, TNFSF9, DNAH5, TM7SF2, CALCOCO2, LRP11, F5, ATP13A2, CALCOCO1, PBXIP1, SMG1, DHCR7, HSD17B7, LSS, TRIM2, IFITM3, P2RX4, ABHD3, SLFN5, TMEM231, PEX26, TMEM185B, HAS3, RNF145,
FKRP, APOE, TNFRSF10B, RETSAT, PSAP, NOMO1, SLC38A2, TSPAN15, B4GALNT1, PDE5A, PRF1, FBXL20, FBXL8, JAK3, CCPG1, ABHD4, SPPL2A, CYP4F22, UGCG, ERG28, NEBL, BMP4, TSNARE1, BMPR2, ACVR1B

Low expression (99):
F3 VSIR TACSTD2 SORL1 SEZ6L2 TBC1D14 PSRC1 C14orf93 DEF8 PROCR CDC20 BUB1 CCNB2 GRHL1 TRIM15 PLK1 PIP5K1A RGS20 TOP2A ZRANB1 NEU1 RAET1G NT5E SPC24 SORT1
SEMA7A USPL1 DEPDC1B ECE1 ANLN PPP1R15B KITLG TRIM4 DLGAP5 SUV39H1 LRR1 PRKCH CCNA2 TPX2 AURKA PRR11 PES1 DEPDC7 PCLAF SLC1A3 SYTL3 PIMREG PBK CCNB1 CENPE
SACK1D BAIAP2 SELENOW SIRPA CDC6 ZUP1 PTTG1 SYDE1 ELAPOR2 ITGA6 TYMS RRM2 TFRC RAD54B MRC2 VSIG10 ARG2 AGAP1 ASPM CLSPN GTSE1 TTK ITGA5 MTRR CCNF
FBXO31 SPAG5 FBXO5 TFR2 KIF20B BUB1B RCAN1 CDCA2 DUSP5 UBE2S SHCBP1 KPNA2 CPA4 MCPH1 MKLN1 KNSTRN BIRC5 TPM2 HMMR CST6 DDX11 NDC80 G2E3 ITGB3BP

Gene set: KU-60019
Link: https://pubchem.ncbi.nlm.nih.gov/compound/15953870
